# N6-Methyladenosine Regulates Remodeling Hec-1-A Seq Rna Nascent GSE140559 1

Organism: Homo sapiens
Source: Enrichr library RNAseq Automatic GEO Signatures Human
Set type: genes differentially expressed between conditions of a GEO RNA-seq study

Up-regulated or higher (250):
PROM1, TOMM5, GLIS2, LINC00431, IRS1, TCHH, KCNH1, TBC1D2, ZNF274, NLGN2, PRSS22, EPN3, DNAH6, DYSF, ADGRL1, ARL6IP1, SEMA3B, RAB40B, SSX2B, USP18, PAK6, HEG1, RWDD2B, CACFD1, SOCS3,
BDNF, MYO5A, EPB41L4B, DUSP4, PTTG1IP, CASP4, GBP2, THRB, STXBP1, GRAMD2B, DTX3L, PCDH1, APOL3, F2RL1, TP53I11, CASP7, BTC, NR0B1, ZNF226, SEMA6B, TRPV4, PLEKHG1, C5, KRT23, SOBP,
CDK5RAP2, PCYOX1L, HHAT, KLK1, FAM20C, C3, APOLD1, CDC27P1, PLXND1, CRAT, CLIP4, TCEA2, TACC1, PIEZO1, FSTL1, ST6GALNAC5, TEX15, ATG12, NFIC, DOCK11, EHBP1L1, SH3BP4, CLDN16, RARG, L1CAM,
MUC20, SLFN5, CALM2, B3GALT5, NEBL, ARHGEF19, HERC6, ITM2C, IDNK, GRIN2D, MEGF9, PGM1, NEK2, ARHGAP18, SECTM1, LRATD1, SERTAD4, SPEG, NUSAP1, F2R, CDK14, SAPCD2, PTPRJ, PADI3, MLKL,
TFPI2, SH3RF3, ARHGAP23, PBX3, C1orf21, TNNT1, PDCD4, GLUL, PANX2, SFMBT2, NQO1, DKK1, SERPINA1, LRP1, KLK6, ANXA1, C9orf40, IGFBP3, PER3, GCNT1, PRKCA, RCAN1, OAS3, SMIM19, ANKRD10,
IFNGR2, KRT13, IL1RAPL1, ADAMTS7, AC005077.14, TGM2, AKR1C1, SEC14L1, QNG1, UGDH, PTPA, DMBX1, PDE9A, MYBL1, MARCHF5, AK4, CHST9, ICAM1, NEURL1B, NR3C1, PTPRU, NID1, PIGK, ST6GAL2, BEND7,
GRHL3, DHRS2, LAPTM5, SNAI1, EMP3, HSPB1, NRN1, PDCL, LTBP2, RARRES2, GLE1, CAMK2N1, FNBP1, FAM171B, SCARA3, MELTF, THEMIS2, CNTNAP3B, CNFN, CFH, TNS3, RBPMS2, LRIF1, SEMA4A, ETV7,
TRIM14, MPDZ, UNC5A, IFITM3, PLS3, MLXIPL, RABGAP1, AP3S1, CDKN2C, TFEB, FAM3C, DTX4, ARHGEF17, PARP9, TRIM29, CNTRL, RAPGEF1, MACC1, EPAS1, ITGB2, CTNNAL1, FGFR2, RSAD2, SLC6A10P, PTK2B,
LPCAT2, PHF2, MUC5B, KALRN, DLG4, PPP6C, ABLIM2, WAS, SAMD9, ROR1, TIMP2, AIF1L, PROM2, RGS19, ISCA1, SGCB, LTBP3, SYTL2, RHBDF1, AJM1, CLIC4, SIMC1, RUNX1, STING1, MUC4,
PCGF5, ERP27, CPVL, GPRC5A, RNF144A, EMP1, RAD23B, SMAD6, NIBAN2, STAC, EVA1A, KCNJ4, LITAF, SHISA9, FAT4, AXL, NDUFA8, NTN1, CTSD, RBBP8NL, SLC16A3, CALB2, PDXK, SUMO3, CNTNAP3

Down-regulated or lower (250):
SALL1 AC007325.2 RHEX MLLT3 FBXO10 HMGN5 NOD1 SLC25A39 SLC26A7 PVR GLDC STK32A TCOF1 SOX17 C13orf42 FRMD4A ZDHHC8 GBP4 SLC29A2 ARHGAP26 SLC44A3-AS1 DNMT3B MPP3 ABCC2 WWC1
FBRSL1 SIGLEC15 HKDC1 NRP1 TRABD2B PRR7 TIMM50 FGFR1 MYH15 DNAH5 LAMA3 RPS6KA2 CTD-2311M21.2 PLEKHG3 KCNIP1 ITGA3 IL6R ENO2 ARHGEF38 SLC25A45 AHNAK2 KHSRP INTS1 MNMIP1 ADAMTS9
AC005105.2 MYBBP1A MEGF8 AKAP12 TNFSF8 NFKBIZ BASP1P1 NOG MFAP5 AMOTL1 VEGFA TINAG CRLS1 LRRN4 SLC7A11 GSE1 ABTB2 ERFE SERPINB5 FXYD2 HYOU1 SMOX CTTN PPP2R2C ZDHHC7
ADGRF4 PTPRD TRHDE SERPINE1 ITPK1 EIF3B PARD3 TNC MCF2L NFATC2 SMG5 ACAT2 ARHGAP6 SEMA6A SGCE NMNAT2 MTSS1 CDH6 EFNB1 BAHCC1 RIPOR3 LCP1 CCDC198 BASP1 RAB25
ITPR3 RNASET2 POU3F3 MACF1 ATXN1 KPNB1 RP4-673D20.6 TLL2 PRKX ATG4B CRYBG2 NSUN2 UBXN6 HSPE1P10 MVP COL4A1 N4BP3 RBCK1 OR2AT2P MDC1 MSH4 PDZK1 GRTP1 WNT7B RAB6C-AS1
SULT2B1 FAM133CP F3 PLEKHA1 HS3ST1 OR2AT4 LAMC2 S100A14 SLC47A2 TRPS1 PSD4 GABRP COL18A1 STC1 PTGS1 NUS1P2 MICAL3 LAMB1 SPP1 KIAA0513 B4GALNT3 CA12 CD22 CELSR1 PADI1
ABHD12B APBA2 KIAA1217 ZNF496 GP1BA WSCD1 NFKB2 BNIP3 BMP2 PRODH NDRG1 RP5-862P8.2 TM4SF19 ARSJ SCGB3A2 TM4SF18 SPON1 NRCAM PAX8 MNT ATAD3B COL4A3 VARS2 GLYR1 LINC03040
MAN2C1 WDR91 FGFR4 FAM50A LRRK1 AGRN BCL3 RP11-460N11.2 BMS1P10 MYH9 RHOB CALB1 BEAN1 RP11-574E24.3 DSCAML1 KCNJ16 FMNL2 MDFI PTPRF CDC42BPB PFAS PLEKHG4 LAMA5 HHLA1 COL4A4
VLDLR SRC CORO7 LIG3 SCIN SIRPA BRD4 TK2 RPL39L LRRFIP1 AC087762.1 PRSS23 FGB RP11-15J10.8 NCMAP PTPN18 TENT4A OR2AT1P SLCO2B1 CELF2 POLE TIMD4 RP11-236F9.2 LAMC1 LAMB3
RP11-381O7.3 SDHA CDR2L TTLL3 RP11-281P11.1 WNT7A PIGR CD24 SYT13 KHDRBS3 ARHGAP27 MT1X ZFP36L1 HAVCR1 PACS2 AQP7 HNF1B S100A1 COL4A2 SLC26A2 MYRIP PABPC1L AVPR1B SCEL FP325317.1

Study: GSE140559
